PSME1
Homo sapiens, Harmonizome dataset CM4AI KOLF21J CRISPRi Gene Perturbation Atlas

proteasome (prosome, macropain) activator subunit 1 (PA28 alpha). The 26S proteasome is a multicatalytic proteinase complex with a highly ordered structure composed of 2 complexes, a 20S core and a 19S regulator. The 20S core is composed of 4 rings of 28 non-identical subunits; 2 rings are composed of 7 alpha subunits and 2 rings are composed of 7 beta subunits. The 19S regulator is composed of a base, which contains 6 ATPase subunits and 2 non-ATPase subunits, and a lid, which contains up to 10 non-ATPase subunits. Proteasomes are distributed throughout eukaryotic cells at a high concentration and cleave peptides in an ATP/ubiquitin-dependent process in a non-lysosomal pathway. An essential function of a modified proteasome, the immunoproteasome, is the processing of class I MHC peptides. The immunoproteasome contains an alternate regulator, referred to as the 11S regulator or PA28, that replaces the 19S regulator. Three subunits (alpha, beta and gamma) of the 11S regulator have been identified. This gene encodes the alpha subunit of the 11S regulator, one of the two 11S subunits that is induced by gamma-interferon. Three alpha and three beta subunits combine to form a heterohexameric ring. Alternative splicing results in multiple transcript variants. [provided by RefSeq, Jul 2013] (NCBI Entrez Gene Database, 5720)

Set type: gene perturbation
Association: gene-gene perturbation associations by differential expression of gene A following perturbation of gene B
Measurement: gene expression by RNA-seq

Increased expression (210):
INHBC AZGP1 LRRC14B SKOR2 HBA1 PAX8 NEU4 DIRAS2 SPINT3 MYBPC3 HES5 SPINK4 ASB15 SLC5A1 CDH9 CHRND OR1I1 MS4A4E ROBO4 CD14 TRPV6 C1orf146 C9orf152 SPON2 KIAA1755
ERAP2 SMCO3 FAM81B RBP4 TMEM52B ANKRD30A ITIH6 LGALS4 JCHAIN OR1L8 MOGAT3 SLC28A3 TMEM121 LRRC69 TAS2R13 MPO RASSF6 CLEC2A LOC124906892 TEX13C GMCL2 HAO2 ZNF727 GPX6 DUSP8
STX11 SLC2A5 EZHIP GNG5B LINC02798 COXFA4L2 OR1R1 CIMIP4 SMIM32 FAM237A REELD1 NOTCH2NLB PRRT1B PROC TSPAN8 KHDC1L UROC1 GOLGA6L4 EDAR IRF5 RAB44 OR5H6 HBA2 TSSK4 CENPC
MIA RNF113B ZNF705A ABCA8 GATA4 SDR16C5 CCDC42 LRRN4CL STPG2 SEMA3G TMEM212 LCN1 MORC4 ACBD4 ECE2 LRRC32 PLA1A KLK15 PMP2 IL12A PRSS55 MAPK11 TMIGD3 LPAR5 CARD9
EPGN TEX11 ZNF596 KISS1 ARMCX5-GPRASP2 BPI BPIFB1 ANKRD60 CXCR6 ADORA3 PKDREJ ALDH3B1 C2CD4D EDN1 NOG EVPLL RBMXL2 CCL17 COMP ZSCAN4 KCNK9 PTPN22 NUTM2B SLC34A3 DLX5
ADRA1B FAM151A TGM6 MEPE PADI1 CASQ2 DKK1 C22orf31 TCN1 PDK4 SHISA3 SERPINC1 NLRP11 CHST5 TMPRSS15 LRRC31 SYTL4 PATE2 FGR KCNJ15 AQP1 SCNN1B UNCX TRPM2 GPR149
KCNH3 PNLIP PLA2G2C UBXN10 GRAP2 HEPHL1 SHBG BUB1 CHPT1 STAT2 CHSY1 SCRN2 CHST6 TTN ADAMTS19 PRR14 MMS22L CACFD1 STRBP OAF ACSL5 ERICH6 TRPM6 CEP120 SPINT4
TWIST1 RAB1A PHKA1 USP50 GRM6 RAD51AP2 RASAL2 TMED4 KLRF1 ZNF436 MED7 AGFG1 NT5E ZSCAN9 GPCPD1 GALNT18 RNF43 CD74 RDH12 ABCB8 MCM9 SLC26A2 CAP2 CNFN PIANP
ARB2A HDAC9 SETD5 FUBP1 MAP4K5 KCNN3 RFESD CEP55 NEB SNX25

Decreased expression (114):
- KLF4 (KLF transcription factor 4)
- LRRC56 (leucine rich repeat containing 56)
- SNPH (syntaphilin)
- GLRA3 (glycine receptor alpha 3)
- FIBIN (fin bud initiation factor homolog)
- OR6A2 (olfactory receptor family 6 subfamily A member 2)
- OAZ3 (ornithine decarboxylase antizyme 3)
- KLHL41 (kelch like family member 41)
- RASSF5 (Ras association domain family member 5)
- SHOX2 (SHOX homeobox 2)
- IGFBP3 (insulin like growth factor binding protein 3)
- KCNK2 (potassium two pore domain channel subfamily K member 2)
- HMX3 (H6 family homeobox 3)
- LYPD6 (LY6/PLAUR domain containing 6)
- CDCP2 (CUB domain containing protein 2)
- PPP1R3G (protein phosphatase 1 regulatory subunit 3G)
- TTC36 (tetratricopeptide repeat domain 36)
- ADTRP (androgen dependent TFPI regulating protein)
- P2RX2 (purinergic receptor P2X 2)
- CD6 (CD6 molecule)
- CFAP299 (cilia and flagella associated protein 299)
- MPIG6B (megakaryocyte and platelet inhibitory receptor G6b)
- LOC112694756 (uncharaterized LOC112694756)
- INSL6 (insulin like 6)
- MLANA (melan-A)
- CCK (cholecystokinin)
- SCRT1 (scratch family transcriptional repressor 1)
- NXPE1 (neurexophilin and PC-esterase domain family member 1)
- IFIT5 (interferon induced protein with tetratricopeptide repeats 5)
- SST (somatostatin)
- NTRK1 (neurotrophic receptor tyrosine kinase 1)
- AANAT (aralkylamine N-acetyltransferase)
- TESK1 (testis associated actin remodelling kinase 1)
- MEP1B (meprin A subunit beta)
- PCDHA4 (protocadherin alpha 4)
- MYH2 (myosin heavy chain 2)
- PRPSAP1 (phosphoribosyl pyrophosphate synthetase associated protein 1)
- TOM1L2 (target of myb1 like 2 membrane trafficking protein)
- RAB3IL1 (RAB3A interacting protein like 1)
- ATP8A1 (ATPase phospholipid transporting 8A1)
- SLC38A12 (solute carrier family 38 member 12)
- NUP160 (nucleoporin 160)
- SPINK1 (serine peptidase inhibitor Kazal type 1)
- SMAP2 (small ArfGAP2)
- GPN1 (GPN-loop GTPase 1)
- ZNF217 (zinc finger protein 217)
- SPATA7 (spermatogenesis associated 7)
- NCK1 (NCK adaptor protein 1)
- RBX1 (ring-box 1)
- HNRNPA1L2 (heterogeneous nuclear ribonucleoprotein A1 like 2)
- SNAP91 (synaptosome associated protein 91)
- SDCBP (syndecan binding protein)
- FAM117B (family with sequence similarity 117 member B)
- C8orf33 (chromosome 8 open reading frame 33)
- RRAS (RAS related)
- RECQL4 (RecQ like helicase 4)
- USP19 (ubiquitin specific peptidase 19)
- MORN2 (MORN repeat containing 2)
- PABPC4 (poly(A) binding protein cytoplasmic 4)
- NTS (neurotensin)
- ZNF671 (zinc finger protein 671)
- SELENOK (selenoprotein K)
- ENTPD6 (ectonucleoside triphosphate diphosphohydrolase 6)
- C1QBP (complement C1q binding protein)
- CPZ (carboxypeptidase Z)
- IL32 (interleukin 32)
- SFN (stratifin)
- ATAD3A (ATPase family AAA domain containing 3A)
- CPLANE1 (ciliogenesis and planar polarity effector complex subunit 1)
- TRIM68 (tripartite motif containing 68)
- COPS6 (COP9 signalosome subunit 6)
- WSCD2 (WSC domain sialate O sulfotransferase 2)
- RNF114 (ring finger protein 114)
- TMEM38B (transmembrane protein 38B)
- KCNA3 (potassium voltage-gated channel subfamily A member 3)
- LYPD1 (LY6/PLAUR domain containing 1)
- ELOVL2 (ELOVL fatty acid elongase 2)
- ARL17A (ARF like GTPase 17A)
- CLK3 (CDC like kinase 3)
- TRIM28 (tripartite motif containing 28)
- RASGRP3 (RAS guanyl releasing protein 3)
- FLT4 (fms related receptor tyrosine kinase 4)
- FAM13B (family with sequence similarity 13 member B)
- RPL18A (ribosomal protein L18a)
- ZNF75D (zinc finger protein 75D)
- MSH5 (mutS homolog 5)
- MCRIP2 (MAPK regulated corepressor interacting protein 2)
- COA8 (cytochrome c oxidase assembly factor 8)
- TEDC1 (tubulin epsilon and delta complex 1)
- NUP62 (nucleoporin 62)
- CRACR2A (calcium release activated channel regulator 2A)
- LIN7A (lin-7 cell polarity scaffold A)
- HIPK1 (homeodomain interacting protein kinase 1)
- C1QTNF6 (C1q and TNF related 6)
- EI24 (EI24 autophagy associated transmembrane protein)
- NDUFA7 (NADH:ubiquinone oxidoreductase subunit A7)
- THAP1 (THAP domain containing 1)
- YIPF1 (Yip1 domain family member 1)
- NSMAF (neutral sphingomyelinase activation associated factor)
- SLC2A1 (solute carrier family 2 member 1)
- ZNF142 (zinc finger protein 142)
- CPNE5 (copine 5)
- C2orf80 (chromosome 2 open reading frame 80)
- SEMA5B (semaphorin 5B)
- RAD9B (RAD9 checkpoint clamp component B)
- BEST4 (bestrophin 4)
- HPCAL4 (hippocalcin like 4)
- NBDY (negative regulator of P-body association)
- NCAM2 (neural cell adhesion molecule 2)
- SLC29A3 (solute carrier family 29 member 3)
- TRIM3 (tripartite motif containing 3)
- PLA2G7 (phospholipase A2 group VII)
- PTTG1 (PTTG1 regulator of sister chromatid separation, securin)
- DEAF1 (DEAF1 transcription factor)
